Organism: Homo sapiens
Source: Enrichr library LINCS L1000 Chem Pert
Set type: genes differentially expressed after treatment with a drug or compound
Resource: https://clue.io/

Up-regulated or higher (126):
PLCG2, YTHDC1, GPX3, ANKRD28, ATP2B1, KHDC4, CCND1, CDKN2AIP, LPL, LYN, TENT5A, KDM5B, PLAU, MCL1, PHLDA1, RIOK3, PAX8, IRS2, RBKS, TUFT1, EIF5, F2RL1, ADGRG2, TOP1, KDM6B,
CGRRF1, GATM, PXMP2, TIPARP, CDKN1C, LSR, PROM1, ZFP36, MAFF, F3, AOC1, TUBB2B, ZNF140, CD55, PPP1R15A, FOSL1, JUND, HERC5, TGFA, H1-0, EZR, TNFRSF12A, WSB1, PPP2R3C, LMNA,
ZNF274, RELB, GEM, GADD45A, IER5, GADD45B, CADM1, TP53, EGR2, RAP1GAP, CRIP1, CCN1, KAT6B, CMAHP, MAP1LC3B, ANPEP, WEE1, TBX3, BTG2, IGF2BP2, PLN, OSER1, DDIT3, EXOC1, FOLR1,
TUBB2A, ACACB, BMP7, SMAD3, EZH2, IER2, FOXO3, ISG20, ADM, SOX9, TKTL1, EGR1, FOS, TSC22D2, RNF114, IFI27, ARHGEF2, DAPK1, ID4, PPIF, ZNF93, GCH1, TRA2B, LPIN1, PHLDA2,
TXNIP, RNF167, PMAIP1, FOSB, ISG15, DUSP6, DIABLO, OASL, SOX11, BAZ1A, CBR3, FGF13, SNAPC1, JUN, COL9A3, KLF6, ATF3, CTNNAL1, IDS, H1-2, CYP1A1, S100A2, ZEB1, MX1, CDKN1A,
SDC4

Down-regulated or lower (101):
- S100A8 (S100 calcium binding protein A8)
- PUS7 (pseudouridine synthase 7)
- SPDEF (SAM pointed domain containing ETS transcription factor)
- SLC2A3 (solute carrier family 2 member 3)
- RARRES2 (retinoic acid receptor responder 2)
- CCNA2 (cyclin A2)
- TMEM109 (transmembrane protein 109)
- BDH1 (3-hydroxybutyrate dehydrogenase 1)
- C3 (complement C3)
- DLGAP5 (DLG associated protein 5)
- ENOSF1 (enolase superfamily member 1)
- CRTAP (cartilage associated protein)
- RGS4 (regulator of G protein signaling 4)
- GALNT1 (polypeptide N-acetylgalactosaminyltransferase 1)
- COBLL1 (cordon-bleu WH2 repeat protein like 1)
- AK4 (adenylate kinase 4)
- KIF20A (kinesin family member 20A)
- NRIP1 (nuclear receptor interacting protein 1)
- TGM2 (transglutaminase 2)
- ATP6V1D (ATPase H+ transporting V1 subunit D)
- ADD3 (adducin 3)
- COL4A5 (collagen type IV alpha 5 chain)
- CBS (cystathionine beta-synthase)
- STEAP1 (STEAP family member 1)
- MFAP3L (microfibril associated protein 3 like)
- FAM162A (family with sequence similarity 162 member A)
- DNAJC12 (DnaJ heat shock protein family (Hsp40) member C12)
- GALNT10 (polypeptide N-acetylgalactosaminyltransferase 10)
- ZNF652 (zinc finger protein 652)
- HBB (hemoglobin subunit beta)
- DLEU1 (deleted in lymphocytic leukemia 1)
- KCTD12 (potassium channel tetramerization domain containing 12)
- TMEM97 (transmembrane protein 97)
- S100A9 (S100 calcium binding protein A9)
- ARSL (arylsulfatase L)
- CFH (complement factor H)
- PCSK1 (proprotein convertase subtilisin/kexin type 1)
- PSPH (phosphoserine phosphatase)
- LYPLA1 (lysophospholipase 1)
- TFPI2 (tissue factor pathway inhibitor 2)
- DCT (dopachrome tautomerase)
- DLD (dihydrolipoamide dehydrogenase)
- CCNF (cyclin F)
- TCFL5 (transcription factor like 5)
- TFF1 (trefoil factor 1)
- PTGIS (prostaglandin I2 synthase)
- BCHE (butyrylcholinesterase)
- LAMB1 (laminin subunit beta 1)
- CD14 (CD14 molecule)
- PLBD1 (phospholipase B domain containing 1)
- VCAN (versican)
- EPRS1 (glutamyl-prolyl-tRNA synthetase 1)
- CALD1 (caldesmon 1)
- B3GNT1
- MLANA (melan-A)
- IGFBP7 (insulin like growth factor binding protein 7)
- CA12 (carbonic anhydrase 12)
- SERPINA1 (serpin family A member 1)
- GRIA2 (glutamate ionotropic receptor AMPA type subunit 2)
- SERPINA6 (serpin family A member 6)
- TUSC3 (tumor suppressor candidate 3)
- SEPHS1 (selenophosphate synthetase 1)
- LCN2 (lipocalin 2)
- SLC37A4 (solute carrier family 37 member 4)
- SULF1 (sulfatase 1)
- PTGDS (prostaglandin D2 synthase)
- ASNS (asparagine synthetase (glutamine-hydrolyzing))
- FGA (fibrinogen alpha chain)
- FGB (fibrinogen beta chain)
- CERK (ceramide kinase)
- ALOX5AP (arachidonate 5-lipoxygenase activating protein)
- SLC39A6 (solute carrier family 39 member 6)
- NAMPT (nicotinamide phosphoribosyltransferase)
- PODXL (podocalyxin like)
- AKR1C3 (aldo-keto reductase family 1 member C3)
- NIT2 (nitrilase family member 2)
- IGFBP3 (insulin like growth factor binding protein 3)
- SRGN (serglycin)
- HSPA1A (heat shock protein family A (Hsp70) member 1A)
- KRT19 (keratin 19)
- TUBB (tubulin beta class I)
- CHGB (chromogranin B)
- XPOT (exportin for tRNA)
- NNMT (nicotinamide N-methyltransferase)
- GJA1 (gap junction protein alpha 1)
- XIST (X inactive specific transcript)
- GALNT14 (polypeptide N-acetylgalactosaminyltransferase 14)
- ARPC1B (actin related protein 2/3 complex subunit 1B)
- SERPING1 (serpin family G member 1)
- SPINK1 (serine peptidase inhibitor Kazal type 1)
- FGG (fibrinogen gamma chain)
- CP (ceruloplasmin)
- NME4 (NME/NM23 nucleoside diphosphate kinase 4)
- ITM2A (integral membrane protein 2A)
- DICER1 (dicer 1, ribonuclease III)
- SEMA3C (semaphorin 3C)
- PYCR1 (pyrroline-5-carboxylate reductase 1)
- SNX10 (sorting nexin 10)
- FTO (FTO alpha-ketoglutarate dependent dioxygenase)
- PGK1 (phosphoglycerate kinase 1)
- IGL (immunoglobulin lambda locus)

Gene set: LJP005 HCC515 24H-mitoxantrone-1.11
